Raltitrexed_NCI-H460
Homo sapiens, Harmonizome dataset Tahoe Therapeutics Tahoe 100M Perturbation Atlas

Raltitrexed perturbation in NCI-H460 cell line (Tahoe Therapeutics)

Set type: drug perturbation
Association: gene-drug perturbation associations by differential expression of gene following drug perturbation
Measurement: gene expression by RNA-seq

Increased expression (100):
- ESYT2 (extended synaptotagmin 2)
- GBE1 (1,4-alpha-glucan branching enzyme 1)
- HSP90AA1 (heat shock protein 90 alpha family class A member 1)
- HSPA8 (heat shock protein family A (Hsp70) member 8)
- TNFAIP3 (TNF alpha induced protein 3)
- DYNC1H1 (dynein cytoplasmic 1 heavy chain 1)
- PGK1 (phosphoglycerate kinase 1)
- GRAMD1B (GRAM domain containing 1B)
- MCL1 (MCL1 apoptosis regulator, BCL2 family member)
- SLC2A3 (solute carrier family 2 member 3)
- PRKN (parkin RBR E3 ubiquitin protein ligase)
- EZR (ezrin)
- SRRM2 (serine/arginine repetitive matrix 2)
- AGAP1 (ArfGAP with GTPase domain, ankyrin repeat and PH domain 1)
- LRRFIP1 (LRR binding FLII interacting protein 1)
- NCOR2 (nuclear receptor corepressor 2)
- TPM3 (tropomyosin 3)
- PYGL (glycogen phosphorylase L)
- EEF1A1 (eukaryotic translation elongation factor 1 alpha 1)
- BNIP3 (BCL2 interacting protein 3)
- FN1 (fibronectin 1)
- PTPRM (protein tyrosine phosphatase receptor type M)
- AUTS2 (activator of transcription and developmental regulator AUTS2)
- DPP10 (dipeptidyl peptidase like 10)
- RAD51B (RAD51 paralog B)
- IMMP2L (inner mitochondrial membrane peptidase subunit 2)
- HLA-A (major histocompatibility complex, class I, A)
- PRELID2 (PRELI domain containing 2)
- MSN (moesin)
- BZW1 (basic leucine zipper and W2 domains 1)
- NDRG1 (N-myc downstream regulated 1)
- FMNL2 (formin like 2)
- HIVEP2 (HIVEP zinc finger 2)
- AKAP12 (A-kinase anchoring protein 12)
- FAM13A (family with sequence similarity 13 member A)
- PTPN12 (protein tyrosine phosphatase non-receptor type 12)
- RPS6 (ribosomal protein S6)
- P4HB (prolyl 4-hydroxylase subunit beta)
- PSD3 (pleckstrin and Sec7 domain containing 3)
- PCBP2 (poly(rC) binding protein 2)
- PDE4D (phosphodiesterase 4D)
- ITGA5 (integrin subunit alpha 5)
- FLNB (filamin B)
- HNRNPA1 (heterogeneous nuclear ribonucleoprotein A1)
- MAP7 (microtubule associated protein 7)
- GPRC5A (G protein-coupled receptor class C group 5 member A)
- ITPK1 (inositol-tetrakisphosphate 1-kinase)
- DGKD (diacylglycerol kinase delta)
- MAML3 (mastermind like transcriptional coactivator 3)
- DENND1A (DENN domain containing 1A)
- CDH13 (cadherin 13)
- MACF1 (microtubule actin crosslinking factor 1)
- PDIA3 (protein disulfide isomerase family A member 3)
- AKAP13 (A-kinase anchoring protein 13)
- PITPNC1 (phosphatidylinositol transfer protein cytoplasmic 1)
- LSAMP (limbic system associated membrane protein)
- XYLT1 (xylosyltransferase 1)
- BNIP3L (BCL2 interacting protein 3 like)
- CTBP2 (C-terminal binding protein 2)
- SPTBN1 (spectrin beta, non-erythrocytic 1)
- NEDD4L (NEDD4 like E3 ubiquitin protein ligase)
- EIF4B (eukaryotic translation initiation factor 4B)
- TTC28 (tetratricopeptide repeat domain 28)
- PAG1 (phosphoprotein membrane anchor with glycosphingolipid microdomains 1)
- P4HA1 (prolyl 4-hydroxylase subunit alpha 1)
- SMOC1 (SPARC related modular calcium binding 1)
- ZNF638 (zinc finger protein 638)
- HSPA9 (heat shock protein family A (Hsp70) member 9)
- CD109 (CD109 molecule)
- NRXN3 (neurexin 3)
- SVIL (supervillin)
- CACNA2D3 (calcium voltage-gated channel auxiliary subunit alpha2delta 3)
- PKM (pyruvate kinase M1/2)
- LAMA5 (laminin subunit alpha 5)
- HILPDA (hypoxia inducible lipid droplet associated)
- ITGA2 (integrin subunit alpha 2)
- CHD1L (chromodomain helicase DNA binding protein 1 like)
- MYH9 (myosin heavy chain 9)
- KMT2E (lysine methyltransferase 2E (inactive))
- IL6 (interleukin 6)
- UBA6 (ubiquitin like modifier activating enzyme 6)
- ADARB2 (adenosine deaminase RNA specific B2 (inactive))
- NOL3 (nucleolar protein 3)
- PTPN14 (protein tyrosine phosphatase non-receptor type 14)
- CTIF (cap binding complex dependent translation initiation factor)
- MGAT5 (alpha-1,6-mannosylglycoprotein 6-beta-N-acetylglucosaminyltransferase)
- DISP1 (dispatched RND transporter family member 1)
- PLAUR (plasminogen activator, urokinase receptor)
- CITED2 (Cbp/p300 interacting transactivator with ED-rich tail 2)
- GNPDA1 (glucosamine-6-phosphate deaminase 1)
- TENM2 (teneurin transmembrane protein 2)
- SQSTM1 (sequestosome 1)
- ZMIZ1 (zinc finger MIZ-type containing 1)
- PPP1R15A (protein phosphatase 1 regulatory subunit 15A)
- GPC6 (glypican 6)
- SLCO4A1 (solute carrier organic anion transporter family member 4A1)
- STC2 (stanniocalcin 2)
- RPL3 (ribosomal protein L3)
- RAPH1 (Ras association (RalGDS/AF-6) and pleckstrin homology domains 1)
- PPFIA4 (PPFI scaffold protein A4)

Decreased expression (100):
- HSPA5 (heat shock protein family A (Hsp70) member 5)
- GAPDH (glyceraldehyde-3-phosphate dehydrogenase)
- CDH11 (cadherin 11)
- CYP1B1 (cytochrome P450 family 1 subfamily B member 1)
- GDA (guanine deaminase)
- TFPI2 (tissue factor pathway inhibitor 2)
- ASPH (aspartate beta-hydroxylase)
- TMSB10 (thymosin beta 10)
- SPOCK1 (SPARC (osteonectin), cwcv and kazal like domains proteoglycan 1)
- EFNA5 (ephrin A5)
- TXNRD1 (thioredoxin reductase 1)
- SLC7A11 (solute carrier family 7 member 11)
- SRGAP1 (SLIT-ROBO Rho GTPase activating protein 1)
- KYNU (kynureninase)
- CXCL8 (C-X-C motif chemokine ligand 8)
- VCL (vinculin)
- NEK7 (NIMA related kinase 7)
- SEMA3A (semaphorin 3A)
- PTMA (prothymosin alpha)
- PLCB1 (phospholipase C beta 1)
- RBMS3 (RNA binding motif single stranded interacting protein 3)
- GNAS (GNAS complex locus)
- CTSC (cathepsin C)
- RPS24 (ribosomal protein S24)
- NCOA7 (nuclear receptor coactivator 7)
- SMYD3 (SET and MYND domain containing 3)
- COL5A2 (collagen type V alpha 2 chain)
- MDM2 (MDM2 proto-oncogene)
- PLEKHA5 (pleckstrin homology domain containing A5)
- TM4SF1 (transmembrane 4 L six family member 1)
- TFPI (tissue factor pathway inhibitor)
- ZC3HAV1 (zinc finger CCCH-type containing, antiviral 1)
- DCBLD2 (discoidin, CUB and LCCL domain containing 2)
- SCD (stearoyl-CoA desaturase)
- TAF1D (TATA-box binding protein associated factor, RNA polymerase I subunit D)
- ATAD1 (ATPase family AAA domain containing 1)
- SAMD4A (sterile alpha motif domain containing 4A)
- CSGALNACT1 (chondroitin sulfate N-acetylgalactosaminyltransferase 1)
- MYOF (myoferlin)
- ASH1L (ASH1 like histone lysine methyltransferase)
- COL8A1 (collagen type VIII alpha 1 chain)
- COL4A5 (collagen type IV alpha 5 chain)
- TRIO (trio Rho guanine nucleotide exchange factor)
- RTN1 (reticulon 1)
- ADAMTS6 (ADAM metallopeptidase with thrombospondin type 1 motif 6)
- PBX1 (PBX homeobox 1)
- SERPINE2 (serpin family E member 2)
- FTL (ferritin light chain)
- ENAH (ENAH actin regulator)
- PLCB4 (phospholipase C beta 4)
- MORF4L2 (mortality factor 4 like 2)
- ANKHD1 (ankyrin repeat and KH domain containing 1)
- PHF20 (PHD finger protein 20)
- CRIM1 (cysteine rich transmembrane BMP regulator 1)
- LAMA1 (laminin subunit alpha 1)
- PUM2 (pumilio RNA binding family member 2)
- TGFBR1 (transforming growth factor beta receptor 1)
- SLC25A37 (solute carrier family 25 member 37)
- BMERB1 (bMERB domain containing 1)
- RBM39 (RNA binding motif protein 39)
- NAP1L1 (nucleosome assembly protein 1 like 1)
- NAMPT (nicotinamide phosphoribosyltransferase)
- ARID4B (AT-rich interaction domain 4B)
- YWHAE (tyrosine 3-monooxygenase/tryptophan 5-monooxygenase activation protein epsilon)
- EIF4A1 (eukaryotic translation initiation factor 4A1)
- OSMR (oncostatin M receptor)
- TRA2A (transformer 2 alpha homolog)
- ASPM (assembly factor for spindle microtubules)
- SRGN (serglycin)
- NF1 (neurofibromin 1)
- RPS6KC1 (ribosomal protein S6 kinase C1)
- SLC7A2 (solute carrier family 7 member 2)
- SLC25A5 (solute carrier family 25 member 5)
- RPL12 (ribosomal protein L12)
- VIM (vimentin)
- DDX5 (DEAD-box helicase 5)
- ABCC2 (ATP binding cassette subfamily C member 2)
- WDR43 (WD repeat domain 43)
- S100A6 (S100 calcium binding protein A6)
- TNPO1 (transportin 1)
- ZNF804A (zinc finger protein 804A)
- ARL6IP1 (ARL6 interacting reticulophagy regulator 1)
- QPCT (glutaminyl-peptide cyclotransferase)
- NIPBL (NIPBL cohesin loading factor)
- IARS1 (isoleucyl-tRNA synthetase 1)
- FNDC3A (fibronectin type III domain containing 3A)
- STXBP5 (syntaxin binding protein 5)
- HNRNPH1 (heterogeneous nuclear ribonucleoprotein H1)
- HERC4 (HECT and RLD domain containing E3 ubiquitin protein ligase 4)
- ARF1 (ARF GTPase 1)
- NTN4 (netrin 4)
- ABL2 (ABL proto-oncogene 2, non-receptor tyrosine kinase)
- CENPF (centromere protein F)
- AKR1C1 (aldo-keto reductase family 1 member C1)
- PHLDB2 (pleckstrin homology like domain family B member 2)
- KIF21A (kinesin family member 21A)
- CHML (CHM like Rab escort protein)
- NRCAM (neuronal cell adhesion molecule)
- NOP58 (NOP58 ribonucleoprotein)
- DPYD (dihydropyrimidine dehydrogenase)
